Organism: Homo sapiens
Source: Enrichr library LINCS L1000 Chem Pert
Set type: genes differentially expressed after treatment with a drug or compound
Resource: https://clue.io/

Up-regulated or higher (86):
- ADCY2 (adenylate cyclase 2)
- AGO2 (argonaute RISC catalytic component 2)
- AMDHD2 (amidohydrolase domain containing 2)
- ARHGAP28 (Rho GTPase activating protein 28)
- ARHGEF3 (Rho guanine nucleotide exchange factor 3)
- ARID5B (AT-rich interaction domain 5B)
- ASIC2 (acid sensing ion channel subunit 2)
- ASPN (asporin)
- ATP11A (ATPase phospholipid transporting 11A)
- ATP1A1 (ATPase Na+/K+ transporting subunit alpha 1)
- ATXN10 (ataxin 10)
- BCR (BCR activator of RhoGEF and GTPase)
- BTF3P11 (basic transcription factor 3 pseudogene 11)
- C5 (complement C5)
- CA14 (carbonic anhydrase 14)
- CACNG5 (calcium voltage-gated channel auxiliary subunit gamma 5)
- CARMIL1 (capping protein regulator and myosin 1 linker 1)
- CAV2 (caveolin 2)
- CBLL1 (Cbl proto-oncogene like 1)
- CCDC106 (coiled-coil domain containing 106)
- CCHCR1 (coiled-coil alpha-helical rod protein 1)
- CCL25 (C-C motif chemokine ligand 25)
- CCND1 (cyclin D1)
- CDC40 (cell division cycle 40)
- CDH3 (cadherin 3)
- CEP76 (centrosomal protein 76)
- CHRNG (cholinergic receptor nicotinic gamma subunit)
- CLDN7 (claudin 7)
- CPD (carboxypeptidase D)
- CYLD (CYLD lysine 63 deubiquitinase)
- DLEC1 (DLEC1 cilia and flagella associated protein)
- DLGAP2 (DLG associated protein 2)
- DR1 (down-regulator of transcription 1)
- DTNA (dystrobrevin alpha)
- EMC7 (ER membrane protein complex subunit 7)
- EPN2 (epsin 2)
- EZH1 (enhancer of zeste 1 polycomb repressive complex 2 subunit)
- FBXL12 (F-box and leucine rich repeat protein 12)
- FBXO7 (F-box protein 7)
- FOXC2 (forkhead box C2)
- FOXM1 (forkhead box M1)
- FOXRED2 (FAD dependent oxidoreductase domain containing 2)
- GTF2H2B (general transcription factor IIH subunit 2B (pseudogene))
- GZMA (granzyme A)
- HADH (hydroxyacyl-CoA dehydrogenase)
- HAVCR1 (hepatitis A virus cellular receptor 1)
- HDAC6 (histone deacetylase 6)
- HLF (HLF transcription factor, PAR bZIP family member)
- HNF4G (hepatocyte nuclear factor 4 gamma)
- HOMER2 (homer scaffold protein 2)
- HSPG2 (heparan sulfate proteoglycan 2)
- HSPH1 (heat shock protein family H (Hsp110) member 1)
- HUS1 (HUS1 checkpoint clamp component)
- IFNGR1 (interferon gamma receptor 1)
- IGHM (immunoglobulin heavy constant mu)
- IKBKB (inhibitor of nuclear factor kappa B kinase subunit beta)
- IKBKE (inhibitor of nuclear factor kappa B kinase subunit epsilon)
- IRS4 (insulin receptor substrate 4)
- JPT2 (Jupiter microtubule associated homolog 2)
- MELK (maternal embryonic leucine zipper kinase)
- MNAT1 (MNAT1 component of CDK activating kinase)
- NOP14-AS1 (NOP14 antisense RNA 1)
- NOS3 (nitric oxide synthase 3)
- NPAS2 (neuronal PAS domain protein 2)
- NPEPL1 (aminopeptidase like 1)
- NUSAP1 (nucleolar and spindle associated protein 1)
- OR2B2 (olfactory receptor family 2 subfamily B member 2)
- PHGDH (phosphoglycerate dehydrogenase)
- PHKB (phosphorylase kinase regulatory subunit beta)
- POLE2 (DNA polymerase epsilon 2, accessory subunit)
- PRAF2 (PRA1 domain family member 2)
- PRKAG2 (protein kinase AMP-activated non-catalytic subunit gamma 2)
- PRX (periaxin)
- PTMA (prothymosin alpha)
- RAD50 (RAD50 double strand break repair protein)
- RAP1GAP (RAP1 GTPase activating protein)
- SH3BP5 (SH3 domain binding protein 5)
- SKIC2 (SKI2 subunit of superkiller complex)
- SYK (spleen associated tyrosine kinase)
- TAF1A (TATA-box binding protein associated factor, RNA polymerase I subunit A)
- TAF6 (TATA-box binding protein associated factor 6)
- TATDN2 (TatD DNase domain containing 2)
- TAX1BP1 (Tax1 binding protein 1)
- TBC1D1 (TBC1 domain family member 1)
- UBQLN2 (ubiquilin 2)
- UTP14A (UTP14A small subunit processome component)

Down-regulated or lower (113):
ACTB ADAM3A ADAM5 ADGRB1 ADGRB3 ADGRG1 ADSS2 AJAP1 ALPL AMPD2 ANKRD12 APOA1 APPBP2 ARHGAP32 ARHGAP33 ARTN ASCL1 ASS1 ATG3 ATP6V1D ATXN7L1 B3GALT1 B3GNT3 B4GALT4 B4GALT7
BABAM2 BAHD1 BBIP1 BCAT1 BIRC5 BMP8A BTN3A1 C2orf72 C6orf62 CACNA1I CACNA1S CACNB1 CADM4 CASKIN2 CCT5 CD53 CD55 CD68 CD81 CD84 CDC27 CDC6 CDKN1C CES1P1 CES2
CES3 CLEC5A CLEC7A CLN3 CLSTN1 CNOT4 COPB2 CPNE6 CRB1 DAXX DEGS1 DHRS2 DNAH3 DOT1L DRD1 DUSP3 EIF5A ELF1 EP300 ERG FGFR1 FLAD1 FMO2 FOLH1 GABRA4
GAPDH GINS2 GPRASP3 GRM1 GUCY1A2 GZMK HAT1 HIF1AN HOOK2 IDH3G ITGB2 KCND3 LBR LOC100170939 LRRC41 LSR METTL4 NALF2 NGRN NOC2L NRAS PGM1 PLEKHJ1 PMAIP1 POLD4
POP4 PRB1 PTK2 PUM2 RAB27A RPAP1 SACK1E STAT5B TFDP1 TIMM17B TOR1A TRIM2 USP14

Gene list: CPC006 A549 24H-dg-041-40.0
